Organism: Homo sapiens
Source: Harmonizome dataset NIBR DRUG-seq U2OS MoA Box Gene Expression Profiles
Set type: drug perturbation
Association: gene-drug perturbation associations by differential expression of gene following drug perturbation
Measurement: gene expression by RNA-seq

Increased expression (1):
RPL32

Decreased expression (1):
- MUC12 (mucin 12, cell surface associated)

Gene set: AD-86-ES28_0.01uM
Dose=0.01uM, LY2033298, M4 positive allosteric modulator targeting CHRM4 (Novartis, 11536903)
Link: https://pubchem.ncbi.nlm.nih.gov/compound/11536903
